# ZNF660

Organism: Homo sapiens
Source: CM4AI KOLF21J CRISPRi Gene Perturbation Atlas, Harmonizome

Up-regulated genes (208):
S100A14, PLXDC2, PCDHB6, EIF2S3B, CD19, COLEC10, TEX48, BTBD16, CD69, FGL2, NT5C1A, SLC30A2, ARR3, POTEE, WNT9B, CDAN1, SCN3A, PKDREJ, RAB3GAP1, MSX1, OAF, SLC4A9, PBXIP1, RORC, MAST4,
TBC1D3I, PRELP, CLCA1, CXCL16, ATP1A4, CLEC4D, BMP7, C17orf113, ZMYND10, GALNT5, GALNT2, CCDC17, STOML3, GJB6, HLF, TTC33, PRR35, WNT2, TMC3, CAPN8, CD86, TPPP, LINC02798, AGT, NOL4,
BTBD9, OXER1, APOH, ZBTB8A, LEKR1, GLUD2, CHI3L2, MAGEA12, CFAP97D2, GIMAP4, GPR149, SLC9C2, GMNC, NR1I3, KCNA7, TM6SF1, XPNPEP2, DMXL2, B4GALNT2, PAX2, ALDH8A1, ANKRD62, DYNLRB2, ACOX2, F7,
NME8, HAMP, GATA2, ACKR1, SELE, C4orf17, GLYAT, TFEC, IFNE, ATOSA, PPP1CC, LRG1, CMA1, LOXL4, PDZRN4, SPDYE6, FGF7, NUTM2D, CCNI2, FRG2C, CCDC157, GPR26, PLGLB2, GATA3, SLC24A5,
KCNK3, FABP12, POLD1, SSTR3, LOC124906010, FIMP1, TBC1D5, SESN2, ACSM4, CST1, VPS50, GJC2, HSPB2, SAP130, RNF185, PRDM7, APOA5, CLEC5A, ELSPBP1, ZNF575, HMX3, PRSS21, CXCL14, PLN, ERICH6B,
RASL10A, DBH, PTGER4, TMOD4, GFI1, RHAG, PTGDR, ANKRD6, BLOC1S3, MEGF6, BHLHE40, PDYN, CYP3A43, STMN4, CDHR5, KIAA2013, TGM1, IL16, HEPN1, COPZ2, SCGB1A1, TGM7, COX6A2, NOTUM, KRTAP8-1,
ANGPTL5, AZGP1, SCIMP, PALM, GRAMD2B, DGAT2L6, SRPK3, ANKRD63, ROBO4, PON1, RNF144B, MAP3K19, ZNF587B, CMTM5, GBX2, YPEL4, TGFBR3, ODAPH, DMBX1, RHCG, TDO2, EHD1, JCHAIN, STRC, KRT3,
RABIF, WDR87, FITM1, SLC35B3, CFAP184, DSC1, NR5A1, PECAM1, PRSS57, GPR17, TPH1, CPLX4, TMEM182, TNFSF12, PLPP4, WFDC9, PEAR1, PRG2, RIPPLY2, RPS6KA6, MARCOL, BSND, UCP1, SGK2, FERMT1,
ARMH1, SIRPB2, LIPC, ST6GALNAC1, HES3, LMX1A, NELFB, PLCD4
